Gene list: Castanospermine
Species: Homo sapiens
Database: Enrichr library Proteomics Drug Atlas 2023
Set type: proteins whose abundance changes after treatment with a compound
Resource: https://www.nature.com/articles/s41587-022-01539-0

Up-regulated or higher (143):
JPT1, CDC26, NAA38, PTMA, PCBD2, SCNN1A, ABCA3, RHBDD1, PPP1R14B, SNRPC, PIH1D1, TANK, TIMCC, FAM107B, ZNF584, PNPO, SERF2, AK2, CALU, EIF4EBP1, PTMS, ZYX, STAM, TNFRSF1A, RPL37,
LANCL3, TPM2, ZXDC, COA6, TSSC4, RNF17, CCDC57, WDR89, MARCKSL1, RAD23B, ZNF503, SMIM12, ERVMER34-1, TMOD1, EEF1B2, PSME1, H3-3A, ENTPD2, COA7, DNAL4, MCRIP1, ZWINT, RCN1, ZFHX4, CRIPT,
ATP5PD, UQCRB, STMN2, NHP2, PPP1R2, CLU, SHANK2, TMEM184B, AIF1L, PREX1, ANP32A, MED4, CD320, SDHAF4, CALM2, HS6ST1, GTSF1, JPT2, AKIRIN2, WTAP, CCN3, TTC1, RPL15, STMN1, TAF10,
TPM4, NDUFS6, CARHSP1, CDK2AP1, SUMF2, BCL9L, ADGRF1, IGBP1, F2RL1, LINGO1, SOD1, NPTXR, ATG14, MAN2C1, RAMAC, NAV2, ENY2, ASIC1, HNRNPU, UBE2L6, NDRG2, PIGW, PRKCSH, UQCRH, PSAP,
SP100, NRBF2, PARPBP, NENF, SELENOT, UBL4A, ERICH5, RPS12, PDCD5, TIMM13, BAG3, CD58, FUBP1, TBCA, TMEM64, SCARA3, PDLIM1, DYNLT3, MARCKS, GEMIN8, SAT2, DIABLO, MT2A, CDK18, CD2BP2,
ATOX1, SPC24, TPM3, SLC2A3, CSTF2T, KHSRP, ENSA, COX5B, LMBRD1, RAB5IF, LYST, WASHC3, TPM1, BCL10, PPIE, CNPY2, ROR1, SUMO3

Down-regulated or lower (147):
VAV1 VMA21 NME6 ZNF286A CD82 WSB1 APOB PTPN3 MITD1 FGF2 RGPD8 COMMD7 PJA1 DNAH14 FN1 DOCK3 HEXIM2 SELENOK KCTD6 ORC3 HYAL2 ZNF449 B3GNT3 FAT4 ADAP2
NAGPA ZFP37 ICA1 BBS10 ZNF484 CEP295 PUS10 KLHL20 HAPLN3 ABCC3 ZNF791 HSPA8 MT1X SPSB3 CORO2B ACAP3 SLF1 ZDHHC9 DUOX1 LMO4 ZNF280B USP46 EYS FAM222B GLI4
ZNF446 CDK10 SPRY4 MAD2L1BP SAXO6 UHMK1 ODF2L DNAJB5 ICOSLG CCDC158 CFAP410 MARVELD3 DNAH12 CCNDBP1 CREBZF IER5 MCOLN3 JARID2 SAYSD1 RNF13 AP1S3 AKAP6 PDE3B ARHGEF19 IL17RB
ZNF189 FBXL16 LAMA5 DDX46 RAB19 MRPL57 ALPK3 HRH1 ZNF394 ALG6 MGAT1 NUDT18 PSEN2 BORCS6 HHEX PIP LIME1 PHF1 PCLO CABLES2 ACTBL2 MAST1 SELENBP1 CCNF CSNK1G1
SBSN ABCD4 ZBTB39 ZNF600 ZC3HAV1 PTK2B ZSCAN25 HACD1 SGSH GTF3C6 RASSF8 SMYD4 GPATCH2L CCDC112 PON3 ABCD1 MYH6 BCLAF3 CHKB ANK2 PTPDC1 ROS1 FAS FBXL20 ANO8
SNTA1 CNTLN AZGP1 TRIM44 SLC25A37 ING2 ZDHHC21 ZNF524 CAPZB B4GALT2 DST ZNF777 JUN PAQR7 FBXO46 TMC4 NEK4 KLHL21 FTL HLA-F IQGAP2 ACTN4
